Organism: Homo sapiens
Source: Harmonizome dataset LINCS L1000 CMAP Chemical Perturbation Consensus Signatures
Set type: small molecule perturbation
Association: gene-small molecule associations by differential expression of gene following small molecule perturbation
Measurement: gene expression by L1000 assay

Increased expression (1):
- CDC25B (cell division cycle 25B)

Gene set: SA-427069
